Organism: Homo sapiens
Source: Enrichr library LINCS L1000 Chem Pert
Set type: genes differentially expressed after treatment with a drug or compound
Resource: https://clue.io/

Up-regulated or higher (25):
- AOX1 (aldehyde oxidase 1)
- DCAF11 (DDB1 and CUL4 associated factor 11)
- CRTC3 (CREB regulated transcription coactivator 3)
- HNRNPH3 (heterogeneous nuclear ribonucleoprotein H3)
- SZRD1 (SUZ RNA binding domain containing 1)
- ASAP2 (ArfGAP with SH3 domain, ankyrin repeat and PH domain 2)
- AKT1 (AKT serine/threonine kinase 1)
- P2RY2 (purinergic receptor P2Y2)
- APOE (apolipoprotein E)
- ATF1 (activating transcription factor 1)
- CCL17 (C-C motif chemokine ligand 17)
- GAPDH (glyceraldehyde-3-phosphate dehydrogenase)
- RBCK1 (RANBP2-type and C3HC4-type zinc finger containing 1)
- DKFZP434A062 (uncharacterized LOC26102)
- NOS3 (nitric oxide synthase 3)
- H2BC8 (H2B clustered histone 8)
- ACOX1 (acyl-CoA oxidase 1)
- IGSF3 (immunoglobulin superfamily member 3)
- NRF1 (nuclear respiratory factor 1)
- IDH3A (isocitrate dehydrogenase (NAD(+)) 3 catalytic subunit alpha)
- P2RY14 (purinergic receptor P2Y14)
- KDM4A (lysine demethylase 4A)
- HAX1 (HCLS1 associated protein X-1)
- CRY2 (cryptochrome circadian regulator 2)
- BDH2 (3-hydroxybutyrate dehydrogenase 2)

Down-regulated or lower (19):
BABAM1 CCL18 CDV3 DAXX DEFB1 GRIN1 HESX1 HLA-DMA HROB IGHM OXCT1 PRY PYGL ZNF783 ZNHIT2 ZSCAN12 ZSCAN16 ZYX ZZEF1

Gene list: CPC014 PC3 24H-BRD-A31374339-10.0
